Organism: Homo sapiens
Source: Harmonizome dataset LINCS L1000 CMAP Signatures of Differentially Expressed Genes for Small Molecules
Set type: small molecule perturbation
Association: gene-small molecule associations by differential expression of gene following small molecule perturbation
Measurement: gene expression by L1000 assay

Increased expression (35):
- FABP4 (fatty acid binding protein 4)
- CCNA1 (cyclin A1)
- CIRBP (cold inducible RNA binding protein)
- MGP (matrix Gla protein)
- SCGB1A1 (secretoglobin family 1A member 1)
- ACTG2 (actin gamma 2, smooth muscle)
- RGS2 (regulator of G protein signaling 2)
- ADGRE5 (adhesion G protein-coupled receptor E5)
- CLIC4 (CLIC family member 4)
- CHI3L1 (chitinase 3 like 1)
- RAMP1 (receptor activity modifying protein 1)
- ALDH1A2 (aldehyde dehydrogenase 1 family member A2)
- TSPAN13 (tetraspanin 13)
- CYP4B1 (cytochrome P450 family 4 subfamily B member 1)
- 1060P11.3
- PRAME (PRAME nuclear receptor transcriptional regulator)
- SLC1A1 (solute carrier family 1 member 1)
- KRT7 (keratin 7)
- TGM2 (transglutaminase 2)
- EEF1A2 (eukaryotic translation elongation factor 1 alpha 2)
- TSPYL5 (TSPY like 5)
- MYH11 (myosin heavy chain 11)
- IGFBP5 (insulin like growth factor binding protein 5)
- PLCB4 (phospholipase C beta 4)
- GDF15 (growth differentiation factor 15)
- DPYSL3 (dihydropyrimidinase like 3)
- TUBA1A (tubulin alpha 1a)
- ANXA1 (annexin A1)
- LGALS1 (galectin 1)
- CXCL8 (C-X-C motif chemokine ligand 8)
- FXYD6 (FXYD domain containing ion transport regulator 6)
- NFIB (nuclear factor I B)
- CSRP1 (cysteine and glycine rich protein 1)
- FHL1 (four and a half LIM domains 1)
- TPD52L1 (TPD52 like 1)

Decreased expression (16):
AKAP8, CA12, CA2, CALD1, CAMK2N1, CCND1, CHD7, CXCL14, HLA-DQB1, ID3, MARCKS, NAT1, PTX3, SLK, TXNIP, ZNF91

Gene set: BRD-K73945663_-666_A375_6.0_h_10.0_um
